Organism: Homo sapiens
Source: Enrichr library LINCS L1000 Chem Pert
Set type: genes differentially expressed after treatment with a drug or compound
Resource: https://clue.io/

Up-regulated or higher (68):
DCPH1, IQGAP1, BTN3A2, ATP2B2, CYP2A7P1, SLC26A1, LOC100508797, FSCN1, HERC5, MAPRE3, TXNRD1, PROS1, ADH5, CACNA1D, TM4SF1, IMPG1, NMRK1, EGFR, IFT122, TMT1A, CHD4, ENDOU, CA3, IFNA2, DBP,
DYNC1LI2, APBB2, PON1, ACTB, PSMB5, EI24, HLA-DRA, ITCH, HSPA13, CLEC4A, HTR5A, ETV2, CDC14B, LAMB4, CDC20, FBXO24, C6orf15, CARMIL1, NPHP4, CTNNAL1, DNM1L, H2BC8, TRIM13, CEP76, CEP63,
L1CAM, CD209, ABI2, AKR1C3, CRYZ, PSRC1, WSB1, ENPP1, OPRM1, LHCGR, DUSP7, KCND3, PEA15, APOD, APMAP, BMP7, TMEM230, ALMS1

Down-regulated or lower (44):
ABHD5, ACOT7, ADAM22, AGXT, AMH, ANKLE2, ANXA3, APOOL, ARF1, ARL1, BABAM2, BBIP1, BCAR3, BCKDHB, CD7, CDC14A, CDK10, CES3, COL4A6, COX7C, CPA2, CYP51A1, DAXX, DCAKD, DLX4,
DOP1A, EDEM1, EED, FOLH1, FXYD3, GABBR1, GAS7, GINS3, GPX7, GUCY1A2, H2AZ2, PAICS, PCLAF, POP4, PTPN21, RNMT, TFDP1, UBE3C, URI1

Gene set: CPC006 MCF7 24H-tamoxifen citrate-28.39
